CSF1R.FLT3.KIT.PDGFRA.PDGFRB.RET CPC014 HCC515 6H:BRD-K93918653-001-01-4:10
Homo sapiens, KEA3, L1000FWD kinase drug targets library

Content: genes that change under drugs that target the kinase (L1000)

Genes (457):
INSM1, GPATCH8, CIRBP, H2AC25, GPI, CDK14, TNIP1, TOX, KRT5, H3C10, ACAT2, MAP2K3, TSC22D1, TTC3, ACAT1, CLDN3, CAV2, SULT1C2, CYCS, ANPEP, XYLT1, S100P, NNMT, ACTA2, F5,
DIPK1A, NRIP1, SLC16A1, CLGN, KIF14, TMC5, DUSP6, PPP3CA, RCAN1, CDCP1, SYT17, NEBL, PACSIN2, GNB1, ROBO1, EZR, TENT5A, SNCAIP, H2AC8, BCL11A, MMD, CNOT4, F3, NT5C2, HEPH,
SVIL, PSAP, CLIC4, IGFBP2, H4C8, ISG15, DYRK1A, FABP4, SMAD3, PNKP, HBS1L, ECHDC2, IGHM, SLC5A6, KDM5D, ARPP19, COMP, C1S, ZC3HAV1, CD40, H1-2, PRNP, TMEM176B, C3, HSPB8,
FBXW11, EPHX1, VGLL4, TMSB15A, STS, SCGB1A1, HLA-DRB1, INHBA, ARPC5, CRYAB, FZD7, CRCT1, EIF2AK2, MAP4K4, LOX, NMU, TIMM8B, TESC, VDAC1, CERK, MN1, H4C5, PCOLCE2, UBE2J1, PPM1H,
EGFR, LY6E, LAPTM4B, BMP2, IQGAP2, TM9SF2, ENO2, NRP1, SMAD2, TNS1, ZNF586, MME, FOSL2, DDIT3, CSRP2, GBE1, GADD45B, SIK1, COL9A2, IGFBP5, WIF1, TRAK2, ITM2A, CORO2A, FDFT1,
MAN1A1, LTBP3, RPL39L, DCLK1, TRBC1, SLAMF1, TCF4, EDN1, C1R, TPBG, GNA11, WSB1, ACAA1, EGR1, NFIB, CRABP2, SLC7A1, RHCG, COXFA4L2, PAK1, CCN2, GCHFR, ARID5B, MAFF, DCBLD2,
SST, SERPINB9, HEBP1, TTN, GRAMD2B, SYT1, P4HA1, H4C3, STAC, IQGAP1, SLC39A14, NELL2, ZMYND8, LIMCH1, PDGFA, SV2B, NSDHL, ITGAM, SCYL3, LIPG, PRAME, SPARC, MLF1, GABRE, HEG1,
PI3, MAP4, MCL1, MAST4, TNNT1, HMGN3, GNLY, TAF1D, CALR, IDH1, KRT7, KCTD12, AQP3, CADM1, SRGN, PLAGL1, FLRT2, IGHMBP2, ATF3, PCSK1, PDGFC, EIF4G3, HLA-C, HOPX, BZW2,
STK10, MEF2C, EMP2, CXADR, VTCN1, ADD3, TKT, GAL, EPHA2, NLGN4X, PBX3, DYRK2, PMEL, PERP, MRTFB, GNAQ, PKIG, IGF1R, MS4A1, H2BC6, TSC22D2, SPRR3, PCM1, SERPINB2, TMEM158,
INPP5F, DLC1, JUNB, CBR3, COX7A1, DNAJB1, GSTA4, PEG3, SERINC1, EYA1, SELL, RNASET2, NR1H2, PPP1R15A, MX1, ST3GAL5, SERPINI1, GSTT1, HSPA6, HSPA8, USP7, TFAP2A, IRF1, SCG5, PLAT,
TFCP2, SLC1A1, GET1, GYG2, MB, SI, HLA-F, POLR1C, GPM6B, PFKP, HOXC10, HERC5, CCN1, PTGIS, FHL1, S100A12, CFD, DDX39A, WDR45, C1QBP, CTSH, GALNT7, IGSF3, ICA1, HBEGF,
ABCA8, LSM5, IL7R, KCNJ15, PUM1, NEFM, HES1, CLTC, HSD17B11, CAMK2N1, MTA1, CD14, HNRNPA0, ZNF91, PMEPA1, ALDOA, SULT1A1, ARHGAP29, ANKMY2, CALM1, CDH3, FAM13A, TGIF1, TBL1X, LGALS8,
EFEMP1, FTH1, FABP5, MYC, TXNIP, LRP10, MARCKS, OLFML3, CHP1, AMOTL2, BTG3, MDK, CAPG, NRCAM, NSF, APBB2, PITPNC1, GIMAP6, MMP12, AP3S1, FOSB, TACSTD2, HOXB7, DNAJB6, EMP1,
MAPRE1, PRKRA, SCN3A, ABLIM1, CPM, XPNPEP1, CAST, BOP1, PSTPIP2, ANTXR1, STEAP1, PITX1, NPY1R, SEPTIN11, SERPINA3, HERPUD1, RABGAP1L, DESI2, CYP1B1, TYR, MECOM, EGR3, YWHAE, NEFH, LY6D,
CERS6, H2AC6, STXBP2, SPRR2B, H2BC5, NPY, BANK1, ANP32A, SCEL, TNFSF10, EGLN3, MRPL13, CDKN1C, H4C11, PODXL, ACKR3, HLA-B, SEPHS2, PGK1, HSPA1A, HTRA1, MLANA, FOSL1, CFLAR, HIP1R,
CPB1, KRT4, IKZF1, PFKFB3, ZFP36L1, DYNLT1, SMARCE1, RTN3, CYRIA, TXNL4B, BIN1, GRIA2, PHACTR2, CLDN10, CCDC86, MPZL2, POU4F1, C7, NAPA, TPM2, PLIN2, RRAS2, KDELR3, SCGB2A1, ALDH1A3,
SERP1, TAP1, SFN, XK, CD24, VAMP1, CRYM, ZBTB16, RRP12, FKBP1B, CYP4B1, GRWD1, SUCLG2, PIK3R1, TYMP, GATA3, ASXL2, TIAM1, THBS1, TNNC1, HOMER3, TCTA, COCH, IGFBP7, SEC14L1,
BIRC3, H2BC8, RUBCNL, CRIP1, UGT2B28, SPRR1A, BCL6, ERBB4, ISOC1, KLF4, CLDN7, CD48, ENO1, TMEM47, IFIH1, ACTG2, DUSP5, AKR1C2, HLA-G, SLC2A3, MKNK1, FGFR3, NR4A1, PSMB8, REXO2,
EIF3H, CTSB, ARMCX2, ADH5, RNASE1, SMARCA1, ANXA2
